Organism: Homo sapiens
Source: Harmonizome dataset Carcinogenome Chemical Perturbation Carcinogenicity Signatures
Set type: small molecule perturbation
Association: gene-small molecule perturbation associations by differential expression of gene following small molecule perturbation
Measurement: gene expression by L1000 assay

Increased expression (25):
- CCDC92 (coiled-coil domain containing 92)
- CIAO3 (cytosolic iron-sulfur assembly component 3)
- CBR3 (carbonyl reductase 3)
- NR1H2 (nuclear receptor subfamily 1 group H member 2)
- CCL2 (C-C motif chemokine ligand 2)
- GPER1 (G protein-coupled estrogen receptor 1)
- SNAP25 (synaptosome associated protein 25)
- CLPX (caseinolytic mitochondrial matrix peptidase chaperone subunit X)
- CYCS (cytochrome c, somatic)
- CHN1 (chimerin 1)
- PLSCR3 (phospholipid scramblase 3)
- TXNL4B (thioredoxin like 4B)
- SATB1 (SATB homeobox 1)
- DDX42 (DEAD-box helicase 42)
- LPAR2 (lysophosphatidic acid receptor 2)
- MAPKAPK5 (MAPK activated protein kinase 5)
- SPG21 (SPG21 abhydrolase domain containing, maspardin)
- TRAPPC12 (trafficking protein particle complex subunit 12)
- GPATCH8 (G-patch domain containing 8)
- LOC122526780 (uncharacterized LOC122526780)
- USP6NL (USP6 N-terminal like)
- MTX2 (metaxin 2)
- HGS (hepatocyte growth factor-regulated tyrosine kinase substrate)
- VPS54 (VPS54 subunit of GARP complex)
- PFDN2 (prefoldin subunit 2)

Decreased expression (18):
LDHD, HERPUD1, IARS2, CTSD, RFC2, LSM5, RNF167, ZNF586, NRIP1, PSMD2, ATF5, FOS, SEC22A, ST6GALNAC2, ELF3, LRPAP1, ETFDH, TGFBR3

Gene set: CRCGN008_HEPG2_24H:B10
2,4,5-trichlorophenoxyacetic acid 5.0 um perturbation at 24 h in HEPG2 (Carcinogenome)
